Bmal1 Liver Knockout ZT8 GSE70499
Mus musculus, Enrichr library RNA-Seq Disease Gene and Drug Signatures from GEO

Study: GSE70499
Set type: genes differentially expressed between conditions of a GEO RNA-seq study
Resource: http://www.ncbi.nlm.nih.gov/geo/

Up-regulated or higher (498):
Acadvl, Rpl9, Myo1b, Rpl19, Ephx2, Dcaf11, Rps6, Serpinf2, Hpd, Mttp, Canx, Sec14l2, Ugt2b36, mt-Cytb, Slc22a1, Kif1c, Mpeg1, Hadha, Slco1a4, Slc27a2, Chp1, Akr1c6, Nrn1, Hsp90aa1, Gc,
Elovl3, Sephs2, Surf4, Bhmt, Ppp1r3b, Nnmt, Mtch2, Rps25, Gstm3, Egfr, Gpd1, Atp5f1a, Stard10, Rpl4, Serpina3k, Rps13-ps1, Coq8a, Cyp2c67, Aldob, Cth, Clpx, Pygl, Rpl21, Cyp2d22, Dpys,
Proz, Prdx6, Hsp90ab1, Gpx1, Hc, Hspd1, Pnp, Hdlbp, Cyb5a, Ambp, Lamp2, Rpl23, Ceacam1, Aldh9a1, Lars2, Apoa5, C4b, Rps7, Sod1, Lrg1, Scarb1, Acsl5, Scp2, Tmprss6, Grhpr,
Rpl18, Rps8, Elovl5, Tle5, mt-Co2, Qsox1, Mug3-ps, C8g, Eif4b, Lpl, Ces2e, Aqp9, St3gal1, Adam11, Agxt2, Ifitm3, Rdh7, Atf5, Amdhd1, Eif5a, Cpb2, Abcc3, Ugp2, Rpl8, Haao,
Pnkd, Cyp3a25, Insig2, C4bp, Rps12-ps3, Pzp2, Gulo, Pid1, Abcb11, Apoc1, Slc16a2, Caprin1, Gnmt, Ak3, Apoc3, Hibadh, Apoa2, C130074G19Rik, Cyp2c37, Ptma, Lonp2, Hmgcs2, Pipox, Cyp3a59, Sema4g,
Amy1, Acsl1, Hgd, AI182371, Atp5f1c, Hnrnpa2b1, Sdha, B2m, Ehhadh, Fpgs, Ugt3a2, Osgin1, Raet1d, Rbp4, Serpina1a, Ormdl3, Agxt, Sult2a8, Gstz1, Eif4g1, Acaa2, Itih2, Gjb1, Ldha, Rpl17,
Gstk1, Hspa5, Serpinf1, RP24-560O24, Pon1, Itih3, Ivd, Rpl10-ps3, Rplp0, Hrg, Uba52rt, Gck, mt-Nd4, Actb, Hspa9, Gpt, Ddc, C3, Serpina1c, Pdia6, Cyp2c68, Baat, Ccni, mt-Nd6, Tars1,
Nat8f2, Cyp2c29, Asgr1, Gstm2, Dhrs3, Igfbp2, Cd81, Rpl26, Hsd3b3, Serpina1d, Acat1, Kng1, Ttr, Serpina1b, Col18a1, Psen2, Ubb, P4hb, Abcd3, Mug2, Ugt2b34, Hsd3b5, Serping1, Cers2, Cyp2d9,
Cbs, Slc30a10, Gm4952, Apoh, Eef1g, Serpind1, Ftl1, Ppia, Selenop, Mup20, Mup18, Cald1, Kynu, Etfa, Rrbp1, Pigr, mt-Atp8, F10, Plin2, Shfl, Ly6e, Eif4g2, Cnbp, Hectd2, Calr,
Got2, Mup10, Cyp4a14, Gm10275, Rnase4, Pdia4, Rack1, Cpn2, mt-Co3, Hyou1, Gm15500, Rida, C9, Gnas, Acad11, Cluh, Bsg, Lcat, Hpx, Slc27a5, Rpl41, Ahsg, Itm2b, Ddx3x, Hal,
Nipsnap1, Ces1c, F2, Pnrc1, Cyp2d10, Atp5pb, Itih4, Gm28661, Rpl23a, Pttg1ip, Tgoln1, Kmo, Lgals9, Ftcd, Fkbp4, Rpl7a, F5, Cyp2d26, Sord, Fah, Psap, Dbi, Fth1, Crp, Pdia3,
Cps1, Igf1, Hspa8, Atp2a2, Oaz1, Itih1, Fn1, Lap3, Comt, Gclc, Rorc, Lipa, Aass, Rps3, Lrp1, Cp, F12, Upb1, Qdpr, Ddx5, Eif4a1, mt-Nd5, Elovl2, Ass1, Eef1b2,
Ephx1, Clu, Phyh, Mcfd2, Apof, Creg1, Cfi, Sult2a7, Cyp2c70, Ganab, Tat, Mdh1, Ugt2b35, Tmem205, Akr1a1, Mbl1, Cyp4f14, Hmgcs1, Cyp4a10, Ndrg2, Hsp90b1, Slco1b2, Ubc, Cd164, Aldh1a1,
Plg, Cfb, Mug1, Lamp1, Ctsb, Tmt1b, Gcdh, Vtn, Uroc1, mt-Nd2, Angptl3, Arg1, Pgrmc1, Slc25a15, Acat3, Cyp2a12, Slc25a23, Got1, Stra6l, Ndufs2, GM15662, Lipc, Cdc50a, Sdc1, Rps17,
Rpl3, Cyp2j5, Cyp2b10, Glud1, Chchd2, Cyp2c40, Aldh2, Echdc2, Rps4x, Tpt1-ps3, H2-Q10, Atp5mc3, Paics, Serpina12, Sult1d1, Gls2, Pah, Cyp3a11, Serpinc1, Glul, Hebp1, Fga, Dmgdh, Rps27a, Apob,
Rps15, Rpl30, Rps14, Apoa1, Slc25a3, Cat, Rpl18a, Tymp, Aldh6a1, Aldh1l1, Cyp4v3, Gfra1, Rpsa, Rpl6, Acadm, Adk, Tubb2a, Ghr, Ech1, Hacl1, Azgp1, Prlr, Hsd3b7, Tmem176b, Naca,
Adipor2, Ddi2, Eps8l2, Sdc2, Pxmp4, Os9, Gm7536, Tpt1, Hnf4a, Rpl7, Cyp2c55, Cyp2e1, Acox2, Abat, Aldh8a1, Serpina7, Mat1a, Cyp2f2, Glo1, Cyp2c50, Ppp1r3c, Cdo1, Srsf5, Otc, Crot,
Aldh4a1, Ugt2b1, Ei24, Rps3a1, Apon, Agpat2, Rps9, Ces3a, mt-Atp6, Rps24, Tmem176a, G6pc1, Atp5f1b, Gstm1, Gm29216, Pccb, Echs1, Aldh7a1, Cyp2c54, Agt, Ptms, Rplp1, Prdx1, Ugt2b5, Rgn,
Mbl2, Wbp1l, H6pd, Gldc, Sigmar1, Aox3, Fgb, Rps18, Rps5, Cfh, Rpl13, Hnrnpu, Bhmt2, Ctsz, Gckr, Tmbim6, Proc, Adh1, Fmo5, Oat, Fgg, Mgst1, Apoc4, Rpl13a, Eef1a1,
Chka, Rpl11, Coxfa4, Cfhr2, Adh5, Apoe, Vcp, Gcgr, Mlxipl, Etfdh, Hp, Dynll2, Tfr2, Igfbp4, Pgam1, Ctsl, Agpat3, Eef2, Gstm6, Ttpa, Rps2, Hmgcl, Cldn1

Down-regulated or lower (499):
Cyp2a4, Arrdc3, Gm10359, Slc7a2, Ypel3, Thrsp, Ces1g, Pcsk4, Mup16, Tlcd2, Arhgap21, Etnk2, Ireb2, Snx10, Usp2, Tut4, Pcyt2, Irf2, Tspan4, Nr3c2, Me1, Nmrk1, Tiam2, Slc17a2, Tead1,
Fmo4, Dhcr7, Klhl24, Wfdc21, Cyp46a1, Mcm10, Gstp1, Csrnp1, Mup3, Tns3, Zbtb45, Clec2h, Keg1, Tlr5, Ugdh, Gm8893, Aacs, Fbxo21, Nnt, D130043K22Rik, Nrg4, Abcd2, Rps6ka1, Fdps, Txnip,
Gstt2, Mknk2, Gpt2, Chrna4, Serpina4-ps1, Rassf4, Cyp2c23, Pck1, Tgfbr2, Smad9, Uox, Slc16a5, Fgfrl1, Slc12a7, Dhrs7, Ngef, Enho, Ldlr, Gadd45g, Hamp, Gm4956, Igtp, Slc22a26, Hspb1, Emp2,
Tgm1, Efhd2, Gm20547, Dgat2, Rdh9, Acaa1a, Eif4e3, Ahcy, Homer2, Nceh1, Zfp36, Galk1, Fitm1, Apom, Foxo3, N4bp2l1, Lima1, Susd4, Acy1, Lonrf1, Noct, Mast3, Gsta1, Il15ra, Mup12,
Junb, Slc22a27, Clmn, Sult1a1, Gapdhrt, Slc37a4, Ugt2b38, Nat8f1, Serpinb8, Ces1b, Lrp4, Nsdhl, Mafb, Marco, Bach1, Itch, Cyp2g1, Fads2, Stk35, Sox12, Hes6, Tmem131l, Eepd1, Fnip2, Trim24,
Azin1, Paox, Pdk2, Akr1c19, Gpat3, Gm19680, Rnf19b, Scd1, Narf, Nherf1, Gprin3, Socs3, mt-Nd1, Nat8, Gnat1, Atrnl1, 4930523C07Rik, Abcb1a, Klhdc7a, Ddt, Coq10b, Pim3, Fads1, Dsg1c, Eef2k,
Nrep, Slc38a3, Fmo1, Apol9b, Aldh1b1, Nhsl3, Mme, Cebpb, Prkcz, Actn1, Cish, Eeig1, Sds, Ces2c, AIM1, Prodh2, Eif2s3y, Tcirg1, Ttc39c, Tns2, Slc2a2, Tk1, Tef, Cpeb1, Gne,
Osbpl3, Mup7, Apol9a, Zfp445, Cnot12, Rdh16, Ucp2, Gda, Gbp11, Hs3st3b1, Grn, Cyp2a22, Plk3, Pgap1, Paqr7, Lpin2, Cxcl1, Papss2, Gabbr2, Slc22a7, Stard4, Abcc2, Nipal1, Tpm2, Syne3,
Setd4, Cebpa, Gstp2, Rnf186, Smim22, Serpina1e, Frmd4b, Per1, Dmac2, P2ry2, Sh2d4a, Gm12671, Lipg, Cyp7a1, Insig1, Gys2, Tnfsf10, Pltp, Rps13-ps2, Adarb1, Myc, Cyp4a12a, Ctsc, Ppara, Ppp1ccb,
Slc16a7, Fnip1, Acsm5, Cpt1a, Add3, Olfml1, Chlsn, Sult5a1, Marcksl1-ps4, Gpcpd1, Alas2, Slco1a1, Cys1, Sort1, Ddx3y, Ugcg, Ulk1, Klhl21, Nr1d1, Zfp385b, Jade1, Pnpla1, As3mt, Igfbp5, Aldh3a2,
Crebrf, Acot4, Nlrc5, Aldoc, Ralgapa2, mt-Nd3, Kcnk5, Mup14, Alb, A930033H14Rik, Prex1, Psmb10, mt-Co1, Cdh1, Zfp992, Map2k6, Col27a1, H2-Q6, Clcn2, Kyat3, Ugt1a5, Mup8, Zfp395, Tbc1d30, Gpd1l,
Dpy19l3, Pptc7, Sel1l3, Saa4, Sytl1, Slc38a2, Unc13b, Nab2, Plekhg6, Bri3, Upp2, Sptbn2, Mgst3, Tcea3, Rnf152, Aspg, Serpine2, Gch1, Selenbp2, Dixdc1, Ank3, Tifa, Rgs16, Asl, Nrp2,
Cyp2b13, Rogdi, Ipmk, Saa1, Pex26, Mia3, Slc16a12, Asap3, Pitpnc1, Dbp, Timp3, Ppargc1b, Ppl, A1bg, Cyp2a5, Gas6, Plekhg3, Adrb3, Ces1f, BC035947, Klf13, Ca3, Pfkfb3, Alas1, Acot3,
Cyb5r1, Hpgd, Pnpla2, Cpsf4l, Gadd45a, Slc10a2, Mup9, Nat8f5, Eif4ebp3, Rps13, Fzd4, Prg4, Fabp1, Fmo2, Zbed6, Hmgcr, Tdo2, Bmf, Zfyve26, Epha1, Pitpnm2, Mup15, Inmt, Fgfr1, Gsta3,
Bnip3, Rcan2, Mfsd2a, Arhgef16, Nat8f4, Il17rb, Dio1, Vegfa, Flcn, Grem2, Arsa, Slc6a9, Ces1e, Hcn3, Fam47e, Gna12, AC152063, Blm, Acacb, Eif4ebp1, Hjurp, Cux2, Klf10, Zfp982, Mtrnr2l7,
Ak2, Tlcd1, Afmid, Cyp17a1, Gsta2, Rhbdd2, Cnmd, Hsd11b1, Slc5a6, Cobl, Fbxo31, Gvin1, Errfi1, Npc1, Sbk1, Ak4, Herpud1, Sri, Maff, Wnk4, Ppp1r1b, Mt2, Dct, Rbm47, Chac1,
Acss2, Arhgef26, Tbc1d10a, H2-Q7, Arid5b, Ccnd1, Foxq1, Serpina6, C1s1, Blvrb, Tmem51, Gm8941, Elovl6, Bhlhe41, Acox1, Slc47a1, Dsc2, Retreg1, Fam13a, Gsta4, Susd1, Orm3, Sult3a1, Mup19, Prss8,
Fkbp5, Ces1d, C2, Hook2, Slc25a47, Fmo3, Csrp2, Pklr, Akr1c14, Tmem86b, Kalrn, Ifi27l2b, Mup17, Dclk3, Ciart, Slc43a1, Wee1, H2-Q4, Mtss1, St3gal5, D630045J12Rik, Saa2, Mmp15, Ivns1abp, Rasgef1b,
Por, Sc5d, Phlda1, Azin2, Esr1, Dact1, Slc2a5, Cecr2, Slc16a11, Mt1, Per3, Anxa7, Sgms2, Dedd2, B4galt5, Slc8b1, Zap70, S1pr5, Birc3, Gpam, Cd276, Pdxk, Sorbs1, Mindy2, Ugt1a1,
Ccdc171, Nr1i3, Tnfrsf19, Il6ra, Msmo1, Cyp1a2, Calcoco1, Nampt, Mapre2, Trib3, Selenbp1, Gpr146, Atg14, H2-Q5, Sipa1l2, Rcl1, Nr1d2, Lpin1, Slc20a1, Mup11, Erlin1, Ugt1a9, Cyp4a12b, Rnf24
